Gene list: CPC006 PC3 24H-prl-3 inhibitor i-40.0
Species: Homo sapiens
Database: Enrichr library LINCS L1000 Chem Pert
Set type: genes differentially expressed after treatment with a drug or compound
Resource: https://clue.io/

Up-regulated or higher (60):
- ABCE1 (ATP binding cassette subfamily E member 1)
- ACAA2 (acetyl-CoA acyltransferase 2)
- ADH5 (alcohol dehydrogenase 5 (class III), chi polypeptide)
- ADSL (adenylosuccinate lyase)
- APOE (apolipoprotein E)
- ARAP2 (ArfGAP with RhoGAP domain, ankyrin repeat and PH domain 2)
- ARHGAP28 (Rho GTPase activating protein 28)
- ARIH1 (ariadne RBR E3 ubiquitin protein ligase 1)
- ASB4 (ankyrin repeat and SOCS box containing 4)
- ASRGL1 (asparaginase and isoaspartyl peptidase 1)
- ATF1 (activating transcription factor 1)
- ATP6V1E1 (ATPase H+ transporting V1 subunit E1)
- ATXN10 (ataxin 10)
- ATXN2L (ataxin 2 like)
- AVP (arginine vasopressin)
- BLCAP (BLCAP apoptosis inducing factor)
- BMP10 (bone morphogenetic protein 10)
- BMP3 (bone morphogenetic protein 3)
- CAPZA2 (capping actin protein of muscle Z-line subunit alpha 2)
- CASP1 (caspase 1)
- CAV1 (caveolin 1)
- CCHCR1 (coiled-coil alpha-helical rod protein 1)
- CDC40 (cell division cycle 40)
- CHD3 (chromodomain helicase DNA binding protein 3)
- CLEC4M (C-type lectin domain family 4 member M)
- CLN8 (CLN8 transmembrane ER and ERGIC protein)
- CTNNAL1 (catenin alpha like 1)
- DSP (desmoplakin)
- ELK4 (ETS transcription factor ELK4)
- EPOR (erythropoietin receptor)
- ERG (ETS transcription factor ERG)
- FBXW10B (F-box and WD repeat domain containing 10B)
- HLF (HLF transcription factor, PAR bZIP family member)
- HNRNPH3 (heterogeneous nuclear ribonucleoprotein H3)
- HOMER2 (homer scaffold protein 2)
- IFT122 (intraflagellar transport 122)
- ITPKC (inositol-trisphosphate 3-kinase C)
- KAT7 (lysine acetyltransferase 7)
- KHDRBS3 (KH RNA binding domain containing, signal transduction associated 3)
- MTERF3 (mitochondrial transcription termination factor 3)
- NFATC3 (nuclear factor of activated T cells 3)
- NFIB (nuclear factor I B)
- OR2B2 (olfactory receptor family 2 subfamily B member 2)
- PDHX (pyruvate dehydrogenase complex component X)
- PIP4K2C (phosphatidylinositol-5-phosphate 4-kinase type 2 gamma)
- PTK2B (protein tyrosine kinase 2 beta)
- PTPRC (protein tyrosine phosphatase receptor type C)
- RBMX (RNA binding motif protein X-linked)
- RBPMS (RNA binding protein, mRNA processing factor)
- SERPINB13 (serpin family B member 13)
- SLC14A2 (solute carrier family 14 member 2)
- SMNDC1 (survival motor neuron domain containing 1)
- UGT8 (UDP glycosyltransferase 8)
- XK (X-linked Kx blood group antigen, Kell and VPS13A binding protein)
- ZNF451 (zinc finger protein 451)
- ZNF93 (zinc finger protein 93)
- ZNHIT1 (zinc finger HIT-type containing 1)
- ZNRF4 (zinc and ring finger 4)
- ZP2 (zona pellucida glycoprotein 2)
- ZRSR2 (zinc finger CCCH-type, RNA binding motif and serine/arginine rich 2)

Down-regulated or lower (26):
CHD8, LSM14A, MAPKAPK2, NXT1, COPS7B, GPAA1, BMP7, IQGAP1, POP4, TRIM2, BHLHE40, ZNF586, C6orf47, DKFZP434A062, CASP10, DHRS2, G6PC2, ABR, CD80, ATAD2, ZNF287, ALMS1, KIFBP, ACOX1, HFE,
DCUN1D4
